DELE1
Homo sapiens, CM4AI KOLF21J CRISPRi Gene Perturbation Atlas, Harmonizome

Up-regulated genes (214):
RPEL1, DNASE1L2, HMX3, TMEM176A, CXorf65, NECAB1, SFRP5, SPAG8, SWAP70, PSMA8, CIMIP4, MYH13, CFAP74, SLC67A1, USH1G, TBX1, MRPL38, FBXO39, ESPN, CITED1, TSLP, ADGRG7, PAGE2B, PCDHB12, SEL1L3,
HSPB2, SLC6A2, CERK, KCTD2, IGFL2, AGPAT4, SVOP, SH2D6, UBE2U, CD274, OAS2, MOV10L1, RAB2B, WNT16, ZNF619, CFHR3, CRIPTO3, PLB1, C6orf163, PI4K2B, SMCO3, KLHL27, CD244, C20orf202, MSX1,
CLEC6A, ZP2, CNR2, KIFC2, OR2B6, KLHDC8A, ALAS2, FBXL8, DDC, MAB21L1, EGFLAM, CA3, COX8C, RSKR, TGM3, PHOX2A, NELFE, CBLIF, CHRD, PLOD1, SPEF1, MS4A4A, PLPP4, ASB12, ZNF616,
CASQ1, HCFC1R1, ZKSCAN7, CD28, TCEA3, KLHL35, GPT, MS4A15, TF, SVEP1, NEMF, AWAT1, KIF4B, TVP23C, PFN4, SOSTDC1, MEPCE, TPBGL, CIMIP1, TP53, SPMIP1, LUC7L3, TTC16, TTLL7, SYTL4,
CCER2, THRSP, TEX46, NTSR2, KLK6, ACP4, HAMP, SLC12A1, LGALS7B, TMEM100, LRRC55, ABCB11, ARFIP1, TSHZ1, SSTR5, TRIM33, CCNI2, B4GALNT1, SIX6, RASA4, SLC22A25, TMEM204, ZNF229, GPRC6A, IL19,
EBF2, CCNB3, MAPK11, TAS2R40, OTOR, NUDT3, TK2, GFY, CIROP, STPG3, SPX, MEIG1, TP53TG5, LRRC73, AJM1, CER1, RGS22, DRC8, ZNF706, EXOC3L4, PLVAP, MBTPS2, GSTT4, LITAFD, NPBWR1,
TRPV5, GAL3ST2, NPIPA9, TAF9B, KCNMB1, OR51I2, RAB9B, CDV3, RGPD3, PAX2, SRD5A2, SLC28A3, SLC34A1, IL10RA, BMX, ETV7, F12, SMPX, MT1A, NPTX1, CTRL, AP1S1, GFRA3, AIFM1, PLCZ1,
SPDYC, TPSB2, TEX101, DCST2, MIA, SMPD3, PYHIN1, DMRTA2, TEX13C, CHMP2A, TCP11, EPHA10, CHL1, SPATA31E1, TPPP3, PODNL1, NUP37, TUBA4B, AMH, CA9, TYR, KIAA1549L, CELA2A, TCHP, ENDOG,
IK, TDO2, PCDHA2, GNLY, ACSM6, ANKRD34C, ZNF728, GPR83, GIMAP4, SOST, JAML, OTOP2, HMGB4, CERKL
